# SVEP1

Organism: Homo sapiens
Source: Harmonizome dataset LINCS L1000 CMAP CRISPR Knockout Consensus Signatures
Set type: gene perturbation
Association: gene-gene associations by differential expression of gene A following perturbation of gene B
Measurement: gene expression by L1000 assay

sushi, von Willebrand factor type A, EGF and pentraxin domain containing 1.  (NCBI Entrez Gene Database, 79987)

Increased expression (250):
GAPDH, SYNGR3, KRT15, IFI27, KRT14, APOD, ISG15, FABP4, TFAP2C, CRYBG1, HBB, CDH1, TM9SF3, KLK11, CAV2, SCGB2A2, CYP1B1, ESR1, ADIRF, MSLN, AREG, ADGRG6, RAB11FIP1, NT5E, S100P,
ACTG2, PHLDA1, MX1, IER5, CSTA, SCGB2A1, CASP10, F2RL1, KRT23, IGF2BP3, MSMB, ZBED2, CCL5, RLN2, BIRC3, OSR2, DES, PCTP, LGALS13, CFD, LPAR6, S100A12, SFRP4, CYP1A1, VNN1,
ENTPD1, IGF1, IFIT1, PRG2, ZNF586, SELE, CYB5R1, KLK8, SCUBE2, CA2, STEAP1, GPR65, RRAS2, XIC, ISG20, DUSP11, KLK6, TAGLN, NEFH, CYP4B1, KLK10, ANXA1, IKZF1, CTSK, GEM,
MRPS16, RPS5, PDGFRL, VAMP8, RGS10, TIGAR, AZGP1, EAF2, AGR2, ARHGAP29, PROM1, TXNDC9, HERC5, ANXA3, PTHLH, THBS1, EFNA1, PEG3, KLK5, DEFA4, HSPA4L, KRT13, GAD1, PIP, HOPX,
GATA6, ALDH1A1, CPOX, NKG7, CFH, AMIGO2, CD86, PDGFC, KRT5, NPY1R, TUFT1, SHB, ANO1, EEF1A2, S100A14, ELOB, NSDHL, AQP1, CCN2, CAV1, ORC1, CHRDL1, MB, SLC24A3, CLU,
FILIP1L, DPT, SRPX, PRDX4, RAB33A, IL18, CALML3, CNIH4, SPAG1, ZNF217, DESI1, TSPYL5, PCSK1N, CETN2, COPS4, DCN, RNASE2, LMCD1, SYNM, TNNT1, RRAD, PNO1, MYH2, ARL2BP, SYT1,
PFDN4, OGN, F3, SUPV3L1, CLEC11A, GABRP, S100A9, MICB, GAS6, POLR3G, PAGE4, MED6, NCF2, ZNHIT3, DIPK1A, ABCG2, IRS1, HEBP2, GABARAPL2, CILP, MYBPC1, HSPA6, AOC3, CEP15, LSM5,
ADAM9, LDB3, MAGEA4, HBD, GREB1, TM4SF4, GMFG, PPP2R3C, SKA1, KCTD12, RAB21, C1orf54, CGRRF1, MYH1, ACTA2, RAB29, UQCRH, ALOX15B, ATG3, CIAO3, ZNF593, CLC, TMEM177, PKP2, PLEKHM1,
LST1, DNAJB1, HOXB6, SLC30A1, NAP1L2, NT5C2, IL15, UQCR11, TJP3, CLGN, TM4SF1, WASHC3, ZNF267, LSM1, COX7B, FXYD3, NDUFAB1, FXN, CRABP2, CXCL10, CNN1, PYCARD, PHLDA2, CXCL11, PRR4,
DHRS7B, SPARCL1, RELB, IL32, VTCN1, RGCC, SSR4, SNCA, HSPB8, ZFP36L2, CDH3, GLTP, LIAS, CLDN5, ARG2, DEFB1, TOM1L1, MEF2C, C17orf75, SERPINA3, FAM169A, PON3, ACKR1, HERC6, ANAPC10

Decreased expression (250):
GNAS ZDHHC6 TGFBI ASPH IFITM3 LIMCH1 AGAP1 AUTS2 SLC4A4 IGFBP5 TNC SIRT3 GRIA2 PAX6 PSD3 KLF9 PRUNE2 ZIC1 CALR TUBB4B GALNT12 FBN2 PTPRM CNTN1 DAB2
CASP2 LGR5 SUN2 SRC PGGHG LOX PTCH1 GATM ADARB1 CYFIP2 PFKL ADAMTS1 PMP22 CDH2 DNMT3A REG1A MET BTBD3 SH3BGRL3 DST KDM5D ZEB2 REG3A TGM2 PUF60
H1-0 EPHB2 CARMIL1 SEL1L3 RHOBTB3 INSM1 TCTA NRN1 PKM ARHGEF12 GPI CORO2B STUB1 PCNT GPNMB HNRNPL TUBB3 CHI3L1 SELENOP MAF TIMM22 TPM4 PLOD2 PFKP COL6A1
SDC2 PNISR STMN2 GOLIM4 XYLT1 TTC3 ARPP19 SSBP3 NDRG1 TBC1D16 COL6A3 NRCAM PTMS MMP1 TMEM47 AP2M1 PNMA2 RPS4Y1 SH3BP4 FAM171A1 TMEM259 AK1 SLC7A1 IFITM2 TNIK
TMT1A DACH1 MMP12 SETBP1 PSIP1 TUBB2A GNAI1 IQGAP2 PRPF8 CHGB NPIPA1 WDR6 ITPR3 CRLF1 IRS2 PNN PRDX2 AKR1B1 ABCA1 WASF1 ANPEP GANAB FOXO4 PRKCSH FNDC3B
SPRY2 PKD1P1 BTF3P11 TLN1 MXI1 PRAME PCP4 MACF1 RNF167 AMACR ENO2 MSL1 ACADVL LRBA MAP2K1 TULP4 CTSA SRSF5 DDR2 GTF2IRD1 HEY1 PMEL ITPKB AKR1C3 DCT
RALGDS LYST PLAGL1 DUSP2 EIF6 ACTN4 HDAC6 CAPZB TBC1D4 EFEMP2 SLC1A3 MT3 DCK SPOCK2 RHOB PLPP3 USP47 HERC1 EIF4G3 GOLGA8A SORD ZFHX4 RNF130 GPM6A LAMB1
ENTPD6 RAPSN BSG JUND ASS1 LPXN ATP8A1 NETO2 PNPLA6 PCBP4 PLEK BCL11A YPEL1 KDELR1 LSS MARCHF6 CD320 S100B COL9A3 ZBTB38 RGS4 CA9 NCAM1 S100A2 CTSZ
EPB41L2 HUWE1 NKTR KLHDC3 SMAD7 MLEC DHFR LMNB1 SMARCA1 PI4KA CA12 TMEM45A TLE5 NPR3 AKT1 HCP5 ITGA6 EHMT2 ITPRID2 CA11 PLCG1 TOX JADE1 GABRA2 STX1A
ALDH3A2 EHBP1 HNRNPR TPCN1 CLSTN1 CNR1 CITED2 LRIG1 PRKCB KIF1B RELN MBD1 MGAT4B NR2F1 DGKD UBR4 NAPA TP53 CRKL SON AQP3 SMPD1 CCN3 BBS1 REG1B

Link: https://ncbi.nlm.nih.gov/gene/79987
